Organism: Homo sapiens
Source: Enrichr library SysMyo Muscle Gene Sets
Set type: genes differentially expressed in disease samples or models against controls
Resource: http://sys-myo.rhcloud.com/

Up-regulated or higher (24):
- DNAJB4 (DnaJ heat shock protein family (Hsp40) member B4)
- ATF3 (activating transcription factor 3)
- HBEGF (heparin binding EGF like growth factor)
- CCL2 (C-C motif chemokine ligand 2)
- CEBPD (CCAAT enhancer binding protein delta)
- ADORA1 (adenosine A1 receptor)
- ZEB1 (zinc finger E-box binding homeobox 1)
- GADD45A (growth arrest and DNA damage inducible alpha)
- CCN1 (cellular communication network factor 1)
- UGCG (UDP-glucose ceramide glucosyltransferase)
- IL1R1 (interleukin 1 receptor type 1)
- HSPA1A (heat shock protein family A (Hsp70) member 1A)
- HSPA1B (heat shock protein family A (Hsp70) member 1B)
- GADD45B (growth arrest and DNA damage inducible beta)
- GEM (GTP binding protein overexpressed in skeletal muscle)
- ANKRD1 (ankyrin repeat domain 1)
- ZFP36 (ZFP36 zinc finger CCCH-type)
- MAFF (MAF bZIP transcription factor F)
- CCN2 (cellular communication network factor 2)
- TNC (tenascin C)
- ACTC1 (actin alpha cardiac muscle 1)
- FOS (Fos proto-oncogene, AP-1 transcription factor subunit)
- MYC (MYC proto-oncogene, bHLH transcription factor)
- IFRD1 (interferon related developmental regulator 1)

Gene set: MGS76 Human vastus lateralis eccentric contractions v concentric contractions PMID 12937035
Study: PMID:12937035
